Organism: Homo sapiens
Source: Harmonizome dataset LINCS L1000 CMAP CRISPR Knockout Consensus Signatures
Set type: gene perturbation
Association: gene-gene associations by differential expression of gene A following perturbation of gene B
Measurement: gene expression by L1000 assay

Increased expression (249):
IFI27, IFI6, EIF5A, HSPA1A, FN1, TNFSF10, RRAGA, SRC, CXCL8, TSPAN8, GATA6, JAG1, AMIGO2, MVP, LGALS3BP, DKK1, EIF5, MYBPC1, MARCKS, CXCL3, CX3CR1, ALOX5AP, CXCL2, SAT1, AREG,
XIC, SLC7A11, CNTN1, GPX2, TENT5A, ZNF91, IFI44L, AK4, ISG15, NIBAN1, ARMCX3, RNASET2, HNMT, MICAL2, SERPINB2, BIK, MAP1LC3B, CTTN, MMP7, SFRP4, PTHLH, HOMER1, IL32, CKM, HS2ST1,
IFIT3, CRYAB, GJA1, NRCAM, ACTA1, APOD, KDM5A, TNNC1, TIMM22, ANXA1, S100P, SLC12A2, OAS1, COL5A2, HSPA2, LAMA3, PLIN2, DNAJC12, SERPINB5, LGALS3, HMGCS1, KLF4, BBX, AP2B1, JUNB,
MAFB, HMOX1, FILIP1L, AQP1, MBNL2, CXCL5, PEG3, OAT, IRS2, SMPX, LAMC2, KLF6, SH3BGR, TPD52, SSR3, CST3, ZBTB38, RASSF2, TTN, SLN, MYL1, ZMAT3, IRF7, ADO, TNFSF4,
CEBPB, SPTBN1, TM4SF1, RBMS1, BCL2A1, IER3, SERPINA3, WASL, PNMA2, MTUS1, KLHL41, NOTCH2NLA, NFAT5, KRT81, SRPX, SPATA20, CTSB, VCL, ANXA3, LPP, TNFRSF10B, LDB3, GBP1, RELB, DNAJA3,
IL1RN, SLC18A1, CCL20, CDKN1A, MSX1, TUBB2A, TNFAIP3, EGR2, CD93, TIPARP, PHLDA1, SOX4, FCGBP, SPOCK1, ABLIM1, AQP4, ZNF652, CXCL1, STK38L, WWTR1, RAB11FIP1, MYL2, PLA2G2A, ABCA1, IFIT1,
CAPN3, PDLIM5, TSPAN31, KYNU, MYC, CDC42SE1, LIF, NEDD9, GASK1B, CHPT1, GABRP, DUSP4, HERC6, IL18, SOX9, BTG1, CRK, ZKSCAN1, ACTA2, AGR2, MYOF, ATF3, NRIP3, OAS2, MITF,
IKBKE, PPP1R15A, C3, CSRP3, SMURF2, CTSH, DTNA, CYBB, ARAP2, LY96, MLLT11, G0S2, ZMPSTE24, MYH3, POPDC3, ENC1, HSPB8, ENPP1, HOPX, CASP2, ECM1, ISG20, OSBPL10, WT1, SRPX2,
GUSBP3, HEY1, MRPS30, ACTN1, PPP2CB, CEACAM6, RIGI, H2BC5, RSAD2, SPATS2L, PITX3, ZBTB10, NPIPB3, GLIPR1, ACTN2, TPM3, COG7, AKIRIN1, MYOZ2, TNNT1, GPRC5A, IFIT2, TCIM, KHDRBS3, KLK10,
YTHDF1, CDH17, FEM1C, WSB1, GNA11, MAP3K8, STXBP6, CSTA, RIN2, NCF2, F2RL1, SPIN1, ERGIC2, ATP2B4, DPP8, MCUR1, TKTL1, KRT23, TSPAN3, PLXDC1, SNAI2, PLEKHB1, MAN2A1, GALNT7

Decreased expression (250):
SSBP2, PLK1, AKAP8, FGFR3, IDH2, SDC2, HOXC10, FIS1, NPTX2, KIF20A, CDC20, ISYNA1, TMT1A, PRC1, ESPL1, PAFAH1B3, CCNF, BIRC5, MYBL2, GNAI1, ANPEP, DLGAP5, JCHAIN, FASN, HOXC6,
CXCL12, RPS4Y1, OIP5, HMGB2, LEPR, AURKB, FOXM1, SPC25, LIG1, KIF4A, KIF23, CCP110, TACC3, IMPA2, SDC1, RNPS1, CRIP2, CDCA4, POU2AF1, NELL2, SFRP1, SUMO3, NEK2, IPO13, KIF15,
AUTS2, DCXR, PRDX2, PFKL, HMGB1, SORL1, ENPP2, TOP2A, CD40, ASF1B, LIN28A, PIMREG, AP2M1, PPL, RNF130, ARNT2, EMP2, PSIP1, NCAPD3, YKT6, HLA-DPA1, MYBL1, ADIRF, ZDHHC13, FABP6,
TRIP13, DDX39A, CENPE, CENPX, TMSB15A, OLFM1, CRYM, CENPF, INSIG1, L1CAM, PER3, PPP2R1B, NETO2, PDZK1, EIF2AK2, PRODH, ZNF22, RFC5, SPAG5, KIF18B, MZB1, SLC25A10, SNRPA, LBR, PCGF2,
PDE2A, CBX5, CSK, CBS, TROAP, MAL, TBCD, GREM1, CDCA8, DHCR24, COL4A3, SLC37A4, CXCL14, HADHA, TFDP1, DBF4, CRABP2, MCM5, RUVBL1, SLC3A1, NUDT1, HMBS, NRGN, NUSAP1, TMPO,
MCM2, CIT, FBL, NMU, SHMT1, GRB14, GTSE1, ALDOA, MCM7, PGD, H2AX, CHN1, RAD51AP1, OGDHL, POLR2I, HMGB3, POLE, PARPBP, BLNK, FANCI, UBE2C, MSH2, ECT2, FXYD2, FBXO5,
RAB11A, CXCL9, XYLT1, KIF22, COXFA4L2, CDC42EP3, TRMT5, NSD2, DSCC1, CDCA3, ARL3, PXMP2, HOXC4, CHI3L1, KIF11, CENPN, HJURP, PTTG1, NASP, TSPAN4, NCAPH, CRLF1, DTYMK, CEBPA, LIMCH1,
RAB25, SLC19A1, GINS2, ASPM, ADK, TK1, CACNA2D2, TIMELESS, SMC1A, SLBP, POLD2, SF3B3, PBK, FN3KRP, NUP85, HCRT, NCAPG, ZNF331, XRCC1, DEPDC1, ICMT, ITGA4, UBR7, TMEM38B, ITM2C,
SPINK5, MCF2L, TBC1D16, HDGF, LTA4H, TFF1, LYPD3, ERCC6L, CCNB2, PAX5, NCAPG2, PRPF8, MKI67, P3H2, TRAPPC2L, NTS, SLC29A1, LDOC1, ENO1, GSTT1, FAM3C, FEN1, TAF5, BCAT2, BUB1,
POLE2, ESR1, KRT7, CKAP2, UBAP2L, BTF3P11, PCOLCE, GABRE, CD8A, EMX2, TMEM106C, CDT1, AURKA, ARHGAP19, CYFIP2, TCL1A, MBOAT7, SORBS2, CKS1B, MYCN, TM7SF2, NDC80, KIF18A, KIFC1, CDC25C

Set: EDAR
ectodysplasin A receptor. This gene encodes a member of the tumor necrosis factor receptor family. The encoded transmembrane protein is a receptor for the soluble ligand ectodysplasin A, and can activate the nuclear factor-kappaB, JNK, and caspase-independent cell death pathways. It is required for the development of hair, teeth, and other ectodermal derivatives. Mutations in this gene result in autosomal dominant and recessive forms of hypohidrotic ectodermal dysplasia. [provided by RefSeq, Jul 2008] (NCBI Entrez Gene Database, 10913)
Link: https://ncbi.nlm.nih.gov/gene/10913
